Gene set: CPD003 PC3 6H-cortisol acetate-10.0
Species: Homo sapiens
Database: Enrichr library LINCS L1000 Chem Pert
Set type: genes differentially expressed after treatment with a drug or compound
Resource: https://clue.io/

Up-regulated or higher (51):
- CAPRIN2 (caprin family member 2)
- APOC4 (apolipoprotein C4)
- GOLPH3L (golgi phosphoprotein 3 like)
- BAD (BCL2 associated agonist of cell death)
- NOC2L (NOC2 like nucleolar associated transcriptional repressor)
- TOR1A (torsin family 1 member A)
- GMNN (geminin DNA replication inhibitor)
- RAI14 (retinoic acid induced 14)
- CNTLN (centlein)
- KCND3 (potassium voltage-gated channel subfamily D member 3)
- CD58 (CD58 molecule)
- CD8A (CD8 subunit alpha)
- CDADC1 (cytidine and dCMP deaminase domain containing 1)
- BAHD1 (bromo adjacent homology domain containing 1)
- AMZ2 (archaelysin family metallopeptidase 2)
- AHNAK (AHNAK nucleoprotein)
- WDR26 (WD repeat domain 26)
- BEX4 (brain expressed X-linked 4)
- CACNB1 (calcium voltage-gated channel auxiliary subunit beta 1)
- PIK3R4 (phosphoinositide-3-kinase regulatory subunit 4)
- BBS4 (Bardet-Biedl syndrome 4)
- FGA (fibrinogen alpha chain)
- COPE (coat protein complex I subunit epsilon)
- HNRNPL (heterogeneous nuclear ribonucleoprotein L)
- CIB2 (calcium and integrin binding family member 2)
- NOSIP (nitric oxide synthase interacting protein)
- PSMG1 (proteasome assembly chaperone 1)
- CHN2 (chimerin 2)
- CCL18 (C-C motif chemokine ligand 18)
- C2 (complement C2)
- DIPK2B (divergent protein kinase domain 2B)
- H2BC21 (H2B clustered histone 21)
- AKR1C1 (aldo-keto reductase family 1 member C1)
- DOC2B (double C2 domain beta)
- FAM163A (family with sequence similarity 163 member A)
- EGF (epidermal growth factor)
- ARHGAP35 (Rho GTPase activating protein 35)
- AP1M2 (adaptor related protein complex 1 subunit mu 2)
- ATP6V1E1 (ATPase H+ transporting V1 subunit E1)
- ATXN7L1 (ataxin 7 like 1)
- ADSS2 (adenylosuccinate synthase 2)
- CENPS (centromere protein S)
- LINC00574 (long independently transcribed non-coding RNA 574)
- METTL4 (methyltransferase 4, N6-adenosine)
- GLP2R (glucagon like peptide 2 receptor)
- STUB1 (STIP1 homology and U-box containing protein 1)
- RPAP1 (RNA polymerase II associated protein 1)
- CHRNG (cholinergic receptor nicotinic gamma subunit)
- CACNA1I (calcium voltage-gated channel subunit alpha1 I)
- EIF2D (eukaryotic translation initiation factor 2D)
- CD86 (CD86 molecule)

Down-regulated or lower (70):
- BAZ2A (bromodomain adjacent to zinc finger domain 2A)
- PKP1 (plakophilin 1)
- NCAPD2 (non-SMC condensin I complex subunit D2)
- PATJ (PATJ crumbs cell polarity complex component)
- VAMP1 (vesicle associated membrane protein 1)
- POU4F2 (POU class 4 homeobox 2)
- MVB12B (multivesicular body subunit 12B)
- ATP6V0A1 (ATPase H+ transporting V0 subunit a1)
- NR4A2 (nuclear receptor subfamily 4 group A member 2)
- FBXO9 (F-box protein 9)
- TM9SF1 (transmembrane 9 superfamily member 1)
- PVALB (parvalbumin)
- CDKL3 (cyclin dependent kinase like 3)
- ZNF79 (zinc finger protein 79)
- MARS1 (methionyl-tRNA synthetase 1)
- UCP3 (uncoupling protein 3)
- PRR14 (proline rich 14)
- ARL6IP1 (ARL6 interacting reticulophagy regulator 1)
- AKAP13 (A-kinase anchoring protein 13)
- PLXNB2 (plexin B2)
- PDE4DIP (phosphodiesterase 4D interacting protein)
- PPP1R7 (protein phosphatase 1 regulatory subunit 7)
- ZNHIT6 (zinc finger HIT-type containing 6)
- PTMA (prothymosin alpha)
- TAOK2 (TAO kinase 2)
- IFRD1 (interferon related developmental regulator 1)
- NEU2 (neuraminidase 2)
- PCNX1 (pecanex 1)
- LMX1B (LIM homeobox transcription factor 1 beta)
- ZNF787 (zinc finger protein 787)
- ANGPT2 (angiopoietin 2)
- NPHS1 (NPHS1 adhesion molecule, nephrin)
- NAV2 (neuron navigator 2)
- MPP3 (MAGUK p55 scaffold protein 3)
- UTP14A (UTP14A small subunit processome component)
- ARHGAP19 (Rho GTPase activating protein 19)
- ZNHIT2 (zinc finger HIT-type containing 2)
- ZNHIT3 (zinc finger HIT-type containing 3)
- PPFIBP2 (PPFIB scaffold protein 2)
- NPY4R (neuropeptide Y receptor Y4)
- PGAM1 (phosphoglycerate mutase 1)
- ALG8 (ALG8 alpha-1,3-glucosyltransferase)
- GGCX (gamma-glutamyl carboxylase)
- G3BP1 (G3BP stress granule assembly factor 1)
- PPP6R1 (protein phosphatase 6 regulatory subunit 1)
- IGF1R (insulin like growth factor 1 receptor)
- LRBA (LPS responsive beige-like anchor protein)
- DUSP6 (dual specificity phosphatase 6)
- HAVCR1 (hepatitis A virus cellular receptor 1)
- NCK1 (NCK adaptor protein 1)
- RABGAP1 (RAB GTPase activating protein 1)
- STX16 (syntaxin 16)
- TPI1 (triosephosphate isomerase 1)
- PVR (PVR cell adhesion molecule)
- PPIA (peptidylprolyl isomerase A)
- CCDC15 (coiled-coil domain containing 15)
- CHAC1 (ChaC glutathione specific gamma-glutamylcyclotransferase 1)
- PSORS1C2 (psoriasis susceptibility 1 candidate 2)
- H2BC8 (H2B clustered histone 8)
- ITPR1 (inositol 1,4,5-trisphosphate receptor type 1)
- GABBR2 (gamma-aminobutyric acid type B receptor subunit 2)
- KIF18B (kinesin family member 18B)
- SHCBP1L (SHC binding and spindle associated 1 like)
- SLC35F2 (solute carrier family 35 member F2)
- NRXN2 (neurexin 2)
- ZNF783 (zinc finger protein 783)
- RIPOR1 (RHO family interacting cell polarization regulator 1)
- WASHC4 (WASH complex subunit 4)
- NEMP1 (nuclear envelope integral membrane protein 1)
- SLC25A13 (solute carrier family 25 member 13)
